Organism: Homo sapiens
Source: Harmonizome dataset Tahoe Therapeutics Tahoe 100M Perturbation Atlas
Set type: drug perturbation
Association: gene-drug perturbation associations by differential expression of gene following drug perturbation
Measurement: gene expression by RNA-seq

Increased expression (100):
DSPP, PPP1R15A, HNRNPA2B1, EZR, HSPA8, PTPRN2, HSP90B1, SAMD4A, ABTB2, FAT1, HIVEP2, SMAD3, CALR, GOLGB1, MGAT5, NEBL, CANX, MYO1E, APLP2, HSP90AA1, HNRNPU, MYH9, CSNK1A1, IFRD1, HSP90AB1,
AFDN, PKM, NFAT5, HUWE1, STAT1, SPTBN1, USP9X, HNRNPA1, FAM107B, SPTAN1, TJP1, NCEH1, MAN1A1, SPAG9, GFPT1, ZSWIM6, RPS3, TNFRSF21, PTPN1, ENO1, DDX3X, GBE1, HKDC1, TGFA, IGF2BP2,
KTN1, LMO7, DNAJC5, AKAP9, RPL41, OSBPL10, YWHAZ, HNRNPH1, KMT2C, DDX5, ARHGEF12, MACF1, CEMIP, NPM1, OGT, HSPA5, CEMIP2, SRRM2, SYNE2, EXT1, VCL, EZH2, ARL6IP1, PRRC2C, DYNC1H1,
ZFC3H1, INTS6, EIF3H, TBC1D8, CKAP5, XRN2, RABGEF1, LDHA, EGFR, STC2, AKAP13, CRIM1, ADM, PMM2, CTBP2, EIF4B, RNF213, KRT20, APP, TPR, TTC3, TMF1, DSCAM, PCSK5, STX3

Decreased expression (100):
- PTMA (prothymosin alpha)
- GAPDH (glyceraldehyde-3-phosphate dehydrogenase)
- TMSB10 (thymosin beta 10)
- KRT8 (keratin 8)
- FTH1 (ferritin heavy chain 1)
- PPDPF (pancreatic progenitor cell differentiation and proliferation factor)
- GPRC5A (G protein-coupled receptor class C group 5 member A)
- CCND1 (cyclin D1)
- PABPC1 (poly(A) binding protein cytoplasmic 1)
- RPL28 (ribosomal protein L28)
- RPS21 (ribosomal protein S21)
- CTNNB1 (catenin beta 1)
- MAML2 (mastermind like transcriptional coactivator 2)
- FTL (ferritin light chain)
- TMEM123 (transmembrane protein 123)
- HMGA1 (high mobility group AT-hook 1)
- RPS25 (ribosomal protein S25)
- CST3 (cystatin C)
- S100A10 (S100 calcium binding protein A10)
- S100A6 (S100 calcium binding protein A6)
- RPL32 (ribosomal protein L32)
- PERP (p53 apoptosis effector related to PMP22)
- RPS15 (ribosomal protein S15)
- RPLP2 (ribosomal protein lateral stalk subunit P2)
- B4GALT5 (beta-1,4-galactosyltransferase 5)
- SEMA3B (semaphorin 3B)
- ITGB4 (integrin subunit beta 4)
- RPS6 (ribosomal protein S6)
- EGR1 (early growth response 1)
- KRT18 (keratin 18)
- ANKRD28 (ankyrin repeat domain 28)
- LOC112694756 (uncharaterized LOC112694756)
- ZMYND8 (zinc finger MYND-type containing 8)
- RPL23 (ribosomal protein L23)
- RPL8 (ribosomal protein L8)
- GNAS (GNAS complex locus)
- RPS11 (ribosomal protein S11)
- ATP5F1B (ATP synthase F1 subunit beta)
- UBC (ubiquitin C)
- FRMD5 (FERM domain containing 5)
- RNF43 (ring finger protein 43)
- PTBP3 (polypyrimidine tract binding protein 3)
- ACTG1 (actin gamma 1)
- RPS13 (ribosomal protein S13)
- LOC102724023 (glutamine amidotransferase class 1 domain containing 3B)
- RHEB (Ras homolog, mTORC1 binding)
- RPLP1 (ribosomal protein lateral stalk subunit P1)
- RPS5 (ribosomal protein S5)
- RBM39 (RNA binding motif protein 39)
- UGCG (UDP-glucose ceramide glucosyltransferase)
- GSTP1 (glutathione S-transferase pi 1)
- JUP (junction plakoglobin)
- ZNRF3 (zinc and ring finger 3)
- LGALS3 (galectin 3)
- CTSD (cathepsin D)
- ACTN4 (actinin alpha 4)
- PFN1 (profilin 1)
- RPS24 (ribosomal protein S24)
- DLG1 (discs large MAGUK scaffold protein 1)
- FXR1 (FMR1 autosomal homolog 1)
- DYNLRB1 (dynein light chain roadblock-type 1)
- SETD5 (SET domain containing 5)
- KMT2E (lysine methyltransferase 2E (inactive))
- CHCHD2 (coiled-coil-helix-coiled-coil-helix domain containing 2)
- ASTN2 (astrotactin 2)
- CDCP1 (CUB domain containing protein 1)
- SDK1 (sidekick cell adhesion molecule 1)
- SLC20A1 (solute carrier family 20 member 1)
- RPS14 (ribosomal protein S14)
- POLR2A (RNA polymerase II subunit A)
- ATP1A4 (ATPase Na+/K+ transporting subunit alpha 4)
- RPS16 (ribosomal protein S16)
- RPS29 (ribosomal protein S29)
- RPS23 (ribosomal protein S23)
- CADPS (calcium dependent secretion activator)
- WASF2 (WASP family member 2)
- HLA-A (major histocompatibility complex, class I, A)
- GTF2IRD1 (GTF2I repeat domain containing 1)
- CAPN1 (calpain 1)
- EEPD1 (endonuclease/exonuclease/phosphatase family domain containing 1)
- MIDN (midnolin)
- PIAS1 (protein inhibitor of activated STAT 1)
- RPL36A (ribosomal protein L36a)
- UBE2V1 (ubiquitin conjugating enzyme E2 V1)
- RPL15 (ribosomal protein L15)
- NUDT4 (nudix hydrolase 4)
- RBM27 (RNA binding motif protein 27)
- PDE8A (phosphodiesterase 8A)
- TCERG1 (transcription elongation regulator 1)
- RPL19 (ribosomal protein L19)
- USP3 (ubiquitin specific peptidase 3)
- FAU (FAU ubiquitin like and ribosomal protein S30 fusion)
- BSG (basigin (Ok blood group))
- RAB22A (RAB22A, member RAS oncogene family)
- ARID4B (AT-rich interaction domain 4B)
- RPL5 (ribosomal protein L5)
- HMGB1 (high mobility group box 1)
- ZNF207 (zinc finger protein 207)
- SNX9 (sorting nexin 9)
- TFG (trafficking from ER to golgi regulator)

Set: Fusidic acid_SW1417
Fusidic acid perturbation in SW1417 cell line (Tahoe Therapeutics)
